Organism: Rattus norvegicus
Source: Enrichr library DrugMatrix
Set type: genes differentially expressed in rat or human cells and tissues after a compound
Resource: https://ntp.niehs.nih.gov/drugmatrix/

Up-regulated or higher (272):
Uty, Fam120a, Mrps5, Stat3, Cyp51, Spon1, Oxr1, Ppp4r3a, Acp2, Plpp3, Bmpr1a, Dapk1, Pecr, Tdrd3, Dcn, Atp6v1a, Rassf5, Sars1, Prelid1, Bend5, Psma6, Papola, Vapb, Mtdh, Gpr21,
Ahdc1, Wdfy1, Nfib, Nf1, Gda, Faap24, Brd2, Csad, Scn4a, Rabl6, Tacr1, Msi2, Rab8b, Enpep, Klf7, P4ha1, Mtmr9, Maf, Spp1, Espn, G6pc1, Cdkn1c, Klf9, Chd7, Dnajc3,
Rpp25l, Asxl1, Tnf, Ankra2, Pgap2, Med19, Anp32a, Rpp14, Ptprj, Vps51, Yme1l1, Dusp6, Mag, Popdc2, Rfx1, Trappc5, Pabir1, Txnip, Mrpl43, Dusp2, Gapvd1, Cyp1a1, Rnls, Galm, Secisbp2l,
Adap2, Tmed9, Slc7a12, Lrp6, Enpp1, Idi1, Ppp3ca, Papolb, Mmp2, Ctsl, Qki, Rbsn, Mgat3, Gadd45a, Cideb, Alcam, Asic3, Ca2, Klf4, Mef2a, Syt17, Galnt2, Smad5, Prlr, Cblb,
Dst, Ybx1, Xylb, Inhbe, Camk2g, Pdpk1, Gsta2, Hrg, Ccdc86, Etv5, Casr, Cdc50a, Pcmtd2, Hip1, Glul, Id4, Zdhhc20, Copz1, Top1, Hand1, Cxxc5, Lamp2, Irf2bpl, Man2a1, Pdia3,
Igfbp5, Rai14, Zfp36, Slc25a30, Dnajb9, Jmjd1c, Msl2, Rcor1, Tcf4, Gpatch8, Rnf166, Ghdc, Avpr2, Sc5d, Banf1, Akr7a3, Wdr37, Nr2f2, Mrpl45, Tmed7, Alpk3, Map3k12, Slc4a4, Cisd2, Capn15,
Kmt5a, Wbp1l, Rbm25l1, Kcna2, Bach1, Cyp26b1, Cldnd1, Fst, Sertad2, Fos, Serpini2, Pdlim5, Kdm5b, Rbms3, Atp2b1, Tnpo3, Pxmp4, Myo9b, Prkaa2, Csde1, Mxd4, Cdk19, Cnot7, Dyrk2, Utp3,
Stx7, Ednrb, Klhl42, Baat, Nt5e, Cavin1, Abi1, Abcc1, Gnptg, Cd47, Trio, Tob2, Il6st, Ddx24, Stt3b, Dgkg, Tor1aip1, Cdc42, Pts, Ipmk, Slc17a5, Adora3, Nptxr, Med1, Mgll,
Desi2, Ube2b, Camk2n1, Ppargc1a, Eps8, Mpp1, Vdr, Hipk2, Pals1, Ccnt2, Jade1, F5, Ccng1, Sert1, Psma4, Fyttd1, Gdf15, Foxa3, Arhgef12, Mecom, Add3, Psmd4, Abcc4, Lman1, Zcchc7,
Creg1, Magt1, Klf6, Usp2, Glod5, Srrm2, Ddx6, Adipor2, Uqcrh, Acsl1, Mrpl18, Hspa5, Ube2g1, Clic2, Pum1, Gldc, Cpd, Nlgn2, Ak3, Nup214, Abcb10, Tsn, Atrx, Sfxn5, Prph,
Hmga2, Tsc22d4, Palm2akap2, Zfp36l1, Lrig3, Zbtb7a, Cpne3, Slc22a12, Id2, Paics, Plagl1, Dkc1, Pck1, Bmpr2, Ints13, Eif3a, LOC682217, Chst10, Itm2c, Clcn1, Mterf4, Bcr

Down-regulated or lower (328):
Pfdn1, Samm50, Prdx2, Rbis, Stmp1, Gamt, Mrps25, Rhoc, Fxyd2, Rps19, Dnpep, Rpl29, Gucy1b2, Hcfc1r1, Rab5if, Nme2, Col4a1, Nrep, Ciapin1, Fmc1, Acsm2, Ezr, Rps11, Mrpl15, Sub1,
Defb1, Nedd8, Rexo2, Vps29, Cyb5a, Itpa, Cltc, Pah, Slc25a10, Pgk1, Plbd2, Mrfap1, Tubb4b, Dnaja2, Ndfip1, Mif, Comt, Mtarc2, Hadh, Kiaa1191, Sostdc1, Myh9, Nat8f3, LOC100910973, Osgin1,
Hexa, Maf1, Bola3, Tmed2, Furin, Pgam1, Esd, Lamtor1, Ephx2, Cotl1, Folr1, Agxt2, Psmb7, Csrp1, Psph, Kgd4, Mat2b, Nherf1, Rps15, Grhpr, Ndufb5, Gabarap, Tspan3, Ivns1abp, Ethe1,
Dio1, Atp5pb, Mrps23, Abhd17c, Rps6, Rps10, Phb2, Snx6, Slc3a1, Ccdc47, Entpd4, Gclc, Ldhal1, Gdi2, Ldhb, Cd63, Mpc1, Ndufa3, Plekhb2, Cela1, Gspt1, Ndrg1, Mdh2, Hao2, Ldha,
Atp6v0e2, Atp1b1, Dpp4, Mrpl17, Oxa1l, Plac8, Stmn1, Epcam, Rida, Rab29, Coa5, Sgta, Ndufb8, Degs1, Crym, Marchf6, Cox7a2l, Haao, Mtch2, Pfdn5, Ces1c, Taldo1, Egf, Ugdh, Tmem14c,
Apoe, Atp5po, Fbln5, Fh, Rbp1, Sdhd, Lrpap1, Mrpl53, Atp5f1c, Scoc, Anxa1, Tmlhe, Sptbn1, Arf4, LOC690109, Snw1, Serf2, Plpbp, Glb1, Vdac3, Ndufb10, Dstn, Atp5f1d, Mcee, Msrb1,
Nipsnap1, Eef1b2, Calml4, Selenop, Gnb1, Tns1, Dram2, Fmo1, Pccb, Cstb, Prdx1, Fuom, Rpl10, Crtap, Cisd1, Smim7, Adi1, Mrpl28, Akr1a1, Col4a5, Eif4g2, Usp5, Rnasek, Tprg1l, RGD1561181,
Iah1, Micos10, Nnt, Uqcrc2, Sdhb, Ddc, Fbp1, Etnk1, Acss2, Slc22a1, Nit1, Fth1, Cycs, Serp1, Rack1, Bkgd, Tst, Hsbp1, Vdac2, Rbm39, Npc2, Tomm22, Hspe1, Glmp, Ltbp4,
Gpx3, Wbp2, Rab11a, Pnp, Tpm4, Acy1, Col6a3, Sar1b, Sod1, Acadm, Ssr2, Dusp3, C1qbp, Btbd1, Rps20, Calm3, C18h18orf32, Hbs1l, Pbld1, Rpl6, Slc25a3, Cops9, Mrps33, Rps3a, Galnt11,
Bsg, Ahcy, Cuta, Fahd2a, Tmem176a, Atp5f1a, Cmbl, Hsd11b2, Kifc1, Gatm, Cox5a, Atp5mc1, Psat1, Khk, Rps8, Cltrn, Srsf5, Idh3g, Bri3, LOC302085, Selenof, Calb1, Trappc1, Pcbp1, Rnf5,
Tsc22d1, Thnsl2, Sumo3, Aadat, Eif4a1, Krt7, Cdo1, Sf3b2, Uso1, Rpsa, Ppp1cc, Cib1, Ndufa5, Sephs2, Cd74, Mtmr11, Btf3, Nedd4, Cox14, Ndufb11, Hadhb, Tbca, Tff3, Mccc1, RT1-Da,
Cxcl12, Rpl12, Guk1, Ankrd13c, Aldh6a1, Lamp1, Lrp2, Txn1, Atp6ap2, Ppp2r1b, Tagln2, Adss2, Gstt3, Pttg1ip, Calm2, Gsta3, Rpl39, Atp5mc3, Inmt, Mrps12, Nit2, RGD1564906, Lactb2, Cndp1, Slc22a18,
Hmgn1, Cmpk1, Dcxr, P4hb, Tbce, Cryz, Sdcbp, Rpl23, Pnrc2, Grpel1, Slc37a4, Atp5mc2, Snrpb, Ndufa10l1, Copa, Dek, Snx3, Tram1, Mgp, Ndufs7, Slc22a2, Abhd14b, Cox7b, Odc1, Dusp7,
Sparc, Mesd, Higd2a

Gene list: 44'-Methylenedianiline-81 mg/kg in Corn Oil-Rat-Kidney-3d
